AC-51-PY60_10uM
Homo sapiens, Harmonizome dataset NIBR DRUG-seq U2OS MoA Box Gene Expression Profiles

Dose=10uM, 4-methyl-N-(5-phenyl-1,3,4-thiadiazol-2-yl)benzenesulfonamide, Kynurenine 3-Monooxygenase Inhibitors targeting KMO (Novartis, 3797233)

Link: https://pubchem.ncbi.nlm.nih.gov/compound/3797233
Set type: drug perturbation
Association: gene-drug perturbation associations by differential expression of gene following drug perturbation
Measurement: gene expression by RNA-seq

Increased expression (8):
- RHOG (ras homolog family member G)
- KRTAP3-1 (keratin associated protein 3-1)
- STOML2 (stomatin like 2)
- ACOT7 (acyl-CoA thioesterase 7)
- FLOT2 (flotillin 2)
- NPC2 (NPC intracellular cholesterol transporter 2)
- RPL18 (ribosomal protein L18)
- TUBB (tubulin beta class I)

Decreased expression (24):
SAC3D1, RPS17, RPL32, SURF2, VBP1, ZRANB1, ZNF395, CSTF2, STIMATE, ANKS6, STX8, MMADHC, SPTLC1, STX7, FOSL1, CLDND2, ZNF146, DNAAF2, EXOG, CCDC12, PPFIBP2, COA4, OSBP, WLS
